Organism: Homo sapiens
Source: Harmonizome dataset Sci-Plex Drug Perturbation Signatures
Set type: drug perturbation
Association: gene-drug perturbation associations by differential expression of gene following drug perturbation
Measurement: gene expression by RNA-seq

Increased expression (500):
CTSD, OVOL2, BCAS3, TTC28, IFI6, HSPB1, GPC6, PPM1E, PKM, PPM1D, KRT8, NCOA3, HIP1, FLNA, PTPRG, ZMYND8, PARD6B, TFF1, MDM2, RPS21, TPM4, SLC25A25, RABGAP1L, MACROD2, RPL37A,
S100A10, USP32, GRHL2, ST3GAL3, MSI2, PACS1, BCAS4, BSG, PRRC2C, MYOF, PARD3B, PHACTR4, SOS1, LY6E, ZRANB3, AOPEP, PTPRK, VMP1, NRIP1, LARP1, GPRC5A, LOC112694756, RABEP1, AUTS2, NBEA,
CCND1, RPL15, SOS2, RC3H1, DIAPH2, UBE2H, XPR1, DCDC2, PDPR, SLCO3A1, CD81, HIF1A, GDNF, TTBK2, FCHSD2, TRIM37, SLC38A1, RAD51C, SERPINA3, UGDH, LGALS3, ACTN1, AGPAT3, MPHOSPH9, CXXC5,
SSH2, SGMS1, MTCL2, MALRD1, ANXA6, MYH9, CLTB, LMBR1, CLSTN2, S100A11, OSGIN2, PFN1, CALR, FTH1, PAWR, PDSS2, SACS, ST3GAL2, PIK3R1, SMURF2, RPS15A, JPT1, PIEZO1, FUT8, PGM2L1,
TBL1XR1, CERS2, NRG3, MRPL13, CEP112, RAB11FIP3, RAB11FIP1, RHPN2, CBX5, HS6ST3, CPA6, PPP2R5E, SCD, LGALS3BP, STC2, KIAA0319L, PTPRF, HRNR, KRT19, LDLRAD4, TAF7, RAD23B, TFAP2C, CDYL2, ZCCHC7,
MBOAT7, MAP3K3, ECE1, GNAI2, ENO1, CEP170, QRICH1, CSDE1, CYB5B, DSTN, EEIG1, SEC23A, CUTA, POGZ, DOCK5, PHLPP2, TESK2, MUC1, MAML3, ELOVL2, VASP, RPS6KA5, EPB41L2, PPM1H, SMIM14,
FAM13B, DHCR7, COX8A, ITGB1, RPN2, UBE2R2, MYO9B, KLHL23, ARHGEF3, HSP90B1, HDAC8, ULK1, PABPC1, SQLE, TANGO6, VPS53, DDB2, ABCC3, PFDN4, NHS, GOLGB1, TRIM56, BRCA2, STXBP1, UBR4,
R3HDM1, PPP1R13B, IFI27, CD47, TUBB, ERCC1, ELOVL5, PGCKA1, YIPF4, FARP1, ELP2, OGA, PRRC2A, ZHX2, CBFA2T3, RNF213, GATAD2B, ZNF609, SEMA3C, FAM234A, SDK2, USP15, RPL30, SPTBN1, COL5A1,
GALNT6, KIF13A, TCF12, TMEM135, POTEF, PTTG1IP, PLIN3, CANT1, PALLD, CERS4, PRKCSH, YWHAZ, SKA2, MTSS1, IL27RA, BUD23, SPATS2L, TTC7B, ARL15, CCDC91, MAVS, UBL4A, ERMP1, RASGRP1, PARP4,
N4BP3, IL6ST, C1QBP, RNF19A, PHIP, SIAH2, HNRNPF, ATAD2B, GNB1, SYNGR2, AFF1, GALNT1, SLC35B2, ATP5MC2, SEPTIN6, TOR1A, B2M, IGFBP4, CALM2, ADIPOR2, GREB1L, RUSC2, DEGS1, ERBB4, PRKRIP1,
WDR26, INVS, MSH3, PARP14, VCL, KTN1, AMZ1, ASCC1, GPRC5C, FNDC3A, PAN3, IARS2, NFIB, MAST4, DNAAF9, CENPF, AFF4, LNX1, TEAD1, BCL2L1, TNPO3, IGSF3, CANX, ADAR, TNFAIP8,
P3H4, LRRC58, MXD4, FLOT1, POLK, AP2A2, SBNO1, UNK, TM9SF3, UBE2D3, KDM6A, H1-10, RNFT1, ADPGK, TRAFD1, SSR2, PDZRN3, H2AZ1, CAPN8, PPP6R3, CD63, COA1, PSMD2, SCUBE2, H2AC6,
PDS5A, IFT140, DLC1, STMN1, LRP1B, AURKA, OLA1, ZNFX1, GNPDA1, SLC35D4, DNAJC5, TMEM184C, TBC1D9, VEZF1, DSG2, DHX32, RHOBTB3, RAPH1, XPC, NXNL2, NECTIN1, SERPINE1, RHEB, RPS5, XRCC6,
LITAF, SCCPDH, IDI1, FHIT, RPS6KB1, RPL31, TBCK, EZH2, CHDH, NEO1, TRIM25, USP53, NALF1, CDC27, FGF12, ZYX, RB1, HIBCH, KIAA0232, GAPVD1, SUCLG1, CDV3, IRAK1, ZEB1, NFATC3,
RPS9, KYAT1, GSN, FAF2, P4HA1, KAT7, INTS6, UBTD2, MAPK1IP1L, USP7, NDUFA13, AHNAK2, CMSS1, BRD8, DPY19L1, MBTPS1, SKIL, SNED1, SOAT1, CCDC142, KRT80, PLCG1, DENND1A, PPP2R2A, SRGAP1,
QSOX1, ERBB3, FRYL, CDH18, WEE1, SLC38A10, IQGAP1, ZNF652, RNF168, RPL7A, RABGAP1, RAD54L2, RRP1B, CUEDC1, LPCAT3, DHTKD1, CLU, SOD1, ARF4, SLC30A9, MUC16, PER2, GRID1, ANXA7, AK1,
HAGH, PDIA4, ICMT, ATG9A, GAB2, DIDO1, RIPOR3, SLC39A1, BCAP31, HOMER2, FLOT2, FBXL5, PCSK6, NACC2, HNRNPR, SMC3, FDPS, AHI1, DNAJC10, NINL, EXTL3, TMEM65, CSRP1, BTAF1, THEM4,
OXA1L, MKLN1, OSBPL10, TMED3, PNPLA8, SESTD1, MAP7D3, YLPM1, CDC42BPA, DTWD1, GIPC1, SYT12, RPS4X, TAPBP, SLC25A29, MCRIP2, RAB21, STX5, NDUFB9, SLC44A2, MAP2K1, PRNP, ARHGEF28, CSTB, CHRNA5,
COXFA4, ZMYM4, IGSF1, PTRH2, NADK2, EIF4G3, NPNT, ERC1, RRM2B, KDM4B, FBP1, MAN1B1, DUT, LRRFIP1, TMEM131, TIPARP, ASS1, RASGEF1B, LRMDA, SLC2A1, SPG7, SEC62, TXNDC12, MIA3, KRI1,
SPRED2, BASP1, EPHA6, DIP2C, NCAPG2, IRF3, NDUFB2, DFFA, LGALS12, STX12, CCT6A, ARFGEF1, PPARGC1B, GTF2I, EML5, AGO4, SLC35B1, PHLDB1, NBDY, TP53, PDGFA, HOMER1, ZNF592, LMAN1, WASHC2C

Decreased expression (500):
SYTL2 EVL TANC2 IGF1R DSCAM SDK1 NRCAM CALCR DTNA BPTF WWOX ESR1 GAPDH KYNU MBD5 PARD3 AGR2 PRKCE DSPP ZFAND3 CELSR2 USP34 ITPRID2 CUX1 HSP90AA1
SGCG AREG TRIM33 SLC7A2 PBX3 GNGT1 FOXP1 SIPA1L1 PBX1 RPS6 GFRA1 RPL6 MYCBP2 GREB1 PCDH7 ANK3 MED13L MACF1 DLG1 GPHN CCSER1 RPS8 PITPNC1 RAD51B RPLP1
YWHAE THOC2 NCOA2 NUMB TIAM1 TTLL10 KPNB1 JARID2 RPS19 CREBBP RALGAPA1 KRT18 ATXN1 NR2F2 WWP1 STK24 UBE2E2 PRRC2B ZFHX3 DOCK1 GNA14 SMC4 FAF1 DICER1 LLGL2
NOS1AP SLC39A6 ATP9A TUBD1 NSMCE2 CENPP SYNE2 DLG5 LARGE1 NPEPPS TMEM150C ACSL3 SULF2 XPO1 NUCKS1 SEPTIN9 ASH1L FZR1 RMND1 CTNND2 GAN STX8 ELOF1 PTGES2 LRBA
TOP6BL MLPH FANCI MCCC2 ACAP2 RNF216 GPATCH8 MDN1 GNAQ MTDH SND1 BRIP1 ARHGAP12 CDC42SE2 EIF5B AP1M2 KMT2E TUFM RPS2 GATAD2A CAPZB HIVEP3 JUP NRP1 UBR5
NF1 AGAP1 KAT6B ANKS1B TMEM64 RPL35 ATXN7L1 CKAP5 EMCN DPH6 AKAP9 RORA BAZ1B COBLL1 APLP2 SMCHD1 TSC22D2 RSF1 TRIO C1orf21 ATP2A3 HS3ST3A1 ZFP36L2 FANCA AGO3
NLN BTBD7 SMYD3 EIF4B CARMIL1 KNL1 PPP6R2 EIF4G1 GOLGA2 COMMD10 GNA12 RPS17 SLC24A3 MED13 WAC TMPO PDIA6 CASK GDI2 CNKSR3 DDHD1 NR3C1 BCL2 PA2G4 RAB6A
USP6NL PPM1G KDM2A CFAP44 MYO5C ARID4B CA12 MAP7 ZBTB7A GABPB2 NRDC SCMH1 KIAA1217 CDYL SIDT1 RERE TRPS1 FAM168B EHBP1 CLTA SRPK2 PATJ MAP3K20 JAK1 TBC1D5
LRIF1 MAP4 EPHA4 MCU GALC UTRN ASAP1 HDLBP CAMK1D CORO1B H3-3B UQCC1 PDE7A METTL2A HEATR6 UBE4A PMEPA1 DHX9 ANAPC5 PPP1CA TMEM120B SAMD12 KIF21A APBB2 KDM3B
TPX2 ACYP2 OSBPL9 SIN3A ITFG1 HEATR5B IWS1 TTF2 SASH1 SHANK2 SLX4IP LARP4B APPBP2 PNISR SF3B1 TOP1 TPD52L1 AHNAK NRBP1 SUMF1 ARHGEF12 SETD5 SFSWAP EEA1 POLE2
PTPN11 CAV1 TASOR2 PLK2 RTF2 LCOR ZNF148 C6orf141 NCOR2 CHLSN EPB41L5 POLA1 PDE8A TRPM7 NSD3 VPS13B ZSWIM5 DDX42 MECOM EXOC2 SHISA9 NIPAL2 RNGTT GON4L ADNP
PLCB1 ITCH ZFR MGA FKBP5 MYO1B BRAF RPTOR VPS41 SIPA1L2 CHD4 SLC1A5 RCOR1 PHB1 ZFAND6 SNX5 YWHAB SPIDR MICU2 ITSN2 SFMBT2 PSMB1 GNAS ARFGEF2 HERC4
NT5C3A KCNK6 EEIG2 LRSAM1 STAG2 UBE2G1 QSER1 CSTPP1 RPAP2 DYNC1H1 TOP2B SENP5 ABL2 TBCA NUFIP2 PI4KA NVL MAP2K4 LRRFIP2 RPL28 PAFAH1B1 GTF3C1 THOC7 SCLT1 PRLR
WIPF1 DPY19L4 MROH1 GSK3B TUBA1B PAPSS2 SNRNP200 TAOK3 SON CHD7 GTF2IRD1 BIRC6 SYNPO2 RDX QTMAN BAZ2B ACBD5 SH3BP5 FMN1 SEL1L PRIM2 RPS14 RASSF8 UBE2D2 MPP7
ATL3 EEF1A2 THADA SRBD1 APP LRCH1 TRIQK BRD4 CHD1L HECTD1 CSE1L SLC39A11 WDR70 SLC35E3 PPP2CB RALGPS2 SPPL3 RPL23A BRF1 UGCG OSBPL1A DCAF1 CEP350 PLOD3 MGMT
TBK1 ZNF512B ERP44 PKN1 RBL1 RAB22A ISG20L2 POLR2A DHX36 RAB31 FKBP4 CLDN7 KAZN RPS12 MAML2 OGDH TIAM2 AP3B1 KANSL1 RPL3 DDX52 CCDC85C ZNF260 EXOC4 MGAT4A
SLC25A21 SUPT16H BBS9 ORC4 SFTPA2 CEMIP2 DOCK6 UGGT1 DIP2B MBTD1 SIPA1L3 SUMF2 SNTB2 CSNK1A1 KIAA1671 NUP205 PARP1 SAP130 SRP72 WDR59 GNA13 PRSS23 EPCAM DLGAP3 GMCL1
SLTM RTN4RL1 PHLPP1 GPR137B BRCA1 BCL7A PUM1 LPP PTER SPATA13 EZR LCORL NLK PSMD5 SKI EMC3 TBC1D22A WWC1 DCBLD2 REST CEP295 TMSB10 CASZ1 UBAC2 TRA2A
ADGRG6 SAMD8 XYLT1 CUL2 PRPF38B DPY30 CDCA5 MSH2 PPM1L MARCHF6 LAMP2 SLC9A2 ILRUN TASP1 CLIC1 WDR1 VSIG10 PRPF39 ITPK1 ZNF721 RNASE7 SMAD3 DPP8 RALGAPB CRIM1
WWP2 PCED1B NOL11 CLTC EXD3 SLC4A7 UQCRH TAF4 INO80D HELZ2 FIRRM GALNT10 TATDN1 RAB8A TBL1X YME1L1 TMOD3 NFX1 UBXN7 DMXL2 ZNF292 GPR107 PRDX2 SUMO2 IQANK1

Gene set: MCF7_GSK-LSD1 2HCl_100nM_24h
GSK-LSD1 2HCl 100nM perturbation in MCF7 cell line at 24h timepoint (Sci-Plex)
